Organism: Homo sapiens
Source: Harmonizome dataset CMAP Signatures of Differentially Expressed Genes for Small Molecules
Set type: small molecule perturbation
Association: gene-small molecule associations by differential expression of gene following small molecule perturbation
Measurement: gene expression by microarray

Increased expression (99):
AAK1, ADAMTS5, ADGRB3, ALDH1L1, AMT, ANGPTL2, ARVCF, ATG10, BLTP1, CACNA1A, CARD10, CARD14, CASP10, CCL16, CDK18, CPN2, CPNE7, CPQ, CYB5R2, DAGLA, DCN, DOCK6, DPYS, DSC3, EDAR,
EHD2, ENPP2, ERCC2, FARP2, FGF13, FLJ11292, FN1, FUT7, GNA15, GPR137, GRK2, GRM1, HAP1, HEMK1, HESX1, HLA-DMB, ICA1, IL1RAP, IL1RN, INO80B, INPP5J, JCAD, KAT6A, KCND3, KHSRP,
KIF25-AS1, MBNL3, MST1R, MUC8, MYBPC3, MYH14, MYL4, NAAA, NAG18, NEDD4L, ONECUT2, PAOX, PER1, PFKFB2, PIP, PIP5K1A, PKD1, PPP2R1B, PRKCE, PTGER3, PVR, PXDC1, RABGAP1L, REEP2, RELB,
RNF125, RNF208, RUNDC3A, SCLY, SH3GL3, SIK3, SIT1, SIX3, SLC35D1, SOX9, SPRR1A, SPRR2B, TAT, TBKBP1, TBL2, TFAP2B, TFF2, TGFB1, TMPRSS4, TNFSF18, TUBA4B, XYLB, ZCCHC24, ZNF862

Decreased expression (99):
- ALS2CL (ALS2 C-terminal like)
- ANP32A-IT1 (ANP32A intronic transcript 1)
- ARHGAP45 (Rho GTPase activating protein 45)
- ARHGDIG (Rho GDP dissociation inhibitor gamma)
- B3GNT3 (UDP-GlcNAc:betaGal beta-1,3-N-acetylglucosaminyltransferase 3)
- BAG4 (BAG cochaperone 4)
- BTF3P12 (basic transcription factor 3 pseudogene 12)
- C1orf105 (chromosome 1 open reading frame 105)
- CAMKMT (calmodulin-lysine N-methyltransferase)
- CAPG (capping actin protein, gelsolin like)
- CBX8 (chromobox 8)
- CCNO (cyclin O)
- CD302 (CD302 molecule)
- CD82 (CD82 molecule)
- CDK3 (cyclin dependent kinase 3)
- CLCN5 (Cl-/H+ antiporter 5)
- CLCN6 (Cl-/H+ antiporter 6)
- CRY2 (cryptochrome circadian regulator 2)
- CTBS (chitobiase)
- CYP1A1 (cytochrome P450 family 1 subfamily A member 1)
- DGAT1 (diacylglycerol O-acyltransferase 1)
- DHX8 (DEAH-box helicase 8)
- DNAL4 (dynein axonemal light chain 4)
- DNMT3A (DNA methyltransferase 3 alpha)
- DOC2A (double C2 domain alpha)
- DUSP2 (dual specificity phosphatase 2)
- DYRK3 (dual specificity tyrosine phosphorylation regulated kinase 3)
- EDC4 (enhancer of mRNA decapping 4)
- ELOVL4 (ELOVL fatty acid elongase 4)
- F2R (coagulation factor II thrombin receptor)
- F8 (coagulation factor VIII)
- FAM204A (family with sequence similarity 204 member A)
- FBXW12 (F-box and WD repeat domain containing 12)
- GBP2 (guanylate binding protein 2)
- GPATCH3 (G-patch domain containing 3)
- H2AC14 (H2A clustered histone 14)
- HOXC8 (homeobox C8)
- IFI27 (interferon alpha inducible protein 27)
- IFI6 (interferon alpha inducible protein 6)
- IFIT1 (interferon induced protein with tetratricopeptide repeats 1)
- IL4R (interleukin 4 receptor)
- IMPACT (impact RWD domain protein)
- KAT2A (lysine acetyltransferase 2A)
- KMT5A (lysine methyltransferase 5A)
- LINC00115 (long independently transcribed non-coding RNA 115)
- MAP9 (microtubule associated protein 9)
- MAST3 (microtubule associated serine/threonine kinase 3)
- MINDY1 (MINDY lysine 48 deubiquitinase 1)
- MUL1 (mitochondrial E3 ubiquitin protein ligase 1)
- MVP (major vault protein)
- MYO1D (myosin ID)
- NDRG1 (N-myc downstream regulated 1)
- NEK11 (NIMA related kinase 11)
- NFKBIE (NFKB inhibitor epsilon)
- NRSN2 (neurensin 2)
- OR7E47P (olfactory receptor family 7 subfamily E member 47 pseudogene)
- PADI3 (peptidyl arginine deiminase 3)
- PIK3R2 (phosphoinositide-3-kinase regulatory subunit 2)
- PIM2 (Pim-2 proto-oncogene, serine/threonine kinase)
- PIP5K1C (phosphatidylinositol-4-phosphate 5-kinase type 1 gamma)
- PLCXD1 (phosphatidylinositol specific phospholipase C X domain containing 1)
- PLEKHM2 (pleckstrin homology and RUN domain containing M2)
- PNPLA6 (patatin like domain 6, lysophospholipase)
- PPT2 (palmitoyl-protein thioesterase 2)
- PRRG1 (proline rich and Gla domain 1)
- PTTG3P (pituitary tumor-transforming 3, pseudogene)
- RAD54L2 (RAD54 like 2)
- RAMP1 (receptor activity modifying protein 1)
- RFTN1 (raftlin, lipid raft linker 1)
- RUFY2 (RUN and FYVE domain containing 2)
- SCD5 (stearoyl-CoA desaturase 5)
- SIGIRR (single Ig and TIR domain containing)
- SLC31A2 (solute carrier family 31 member 2)
- SLC39A7 (solute carrier family 39 member 7)
- SLC44A1 (solute carrier family 44 member 1)
- SLC8B1 (solute carrier family 8 member B1)
- SYNGR3 (synaptogyrin 3)
- TAF4B (TATA-box binding protein associated factor 4b)
- TH (tyrosine hydroxylase)
- THBS3 (thrombospondin 3)
- THNSL1 (threonine synthase like 1)
- TMA16 (translation machinery associated 16 homolog)
- TRABD (TraB domain containing)
- TRMU (tRNA mitochondrial 2-thiouridylase)
- TUBA3C (tubulin alpha 3c)
- TUBGCP5 (tubulin gamma complex component 5)
- UNC119 (unc-119 lipid binding chaperone)
- VASH1 (vasohibin 1)
- WDR4 (WDR4 tRNA N7-guanosine methyltransferase non-catalytic subunit)
- WLS (Wnt ligand secretion mediator)
- XRCC3 (X-ray repair cross complementing 3)
- ZCWPW1 (zinc finger CW-type and PWWP domain containing 1)
- ZNF219 (zinc finger protein 219)
- ZNF268 (zinc finger protein 268)
- ZNF282 (zinc finger protein 282)
- ZNF324 (zinc finger protein 324)
- ZNF516 (zinc finger protein 516)
- ZNF571 (zinc finger protein 571)
- ZNF675 (zinc finger protein 675)

Gene set: dacarbazine-6816
